Perturbed factor: SOX17 (DataSet_01_300)
Organism: Homo sapiens
Source: KnockTF
Method: differential expression after knockdown or knockout of a transcription factor or cofactor; direction is not given

Most changed genes, in the source's order (500):
SUGT1P3, CD33, INE2, SLC5A9, CIMIP1, GAP43, HAND2-AS1, TRIM63, SPDYE4, SLC6A7, SSX8P, C10orf62, F7, TACR1, CNR1, CHI3L2, SERPINA11, GALP, LINC03042, ASB15, IL4, IFITM5, LALBA, ZBED2, RMST,
PCDHA8, LOC284688, TTYH2, FAM170B, MAEL, SNORA77, TMPRSS15, SEMA7A, BCO1, C16orf78, PIK3AP1, SGK2, TRH, GPR82, CAPZA3, NOS2, SLC5A7, ADIPOQ, ZBBX, KCNK18, MYO15A, F2, SPINT3, LINC02902, HSD3B1,
PXT1, ACKR1, GRTP1, FCGR3A, UGT3A2, IL19, ADCYAP1, ITIH2, HORMAD2, TAS2R3, AQP2, SLC27A6, PAGE4, KIF2B, ODAD3, PPEF1, CST2, CAPN12, LOC100192378, CDRT7, SLC13A5, FOXF2, RTL3, HAS2, CD300LG,
SPINK4, MEP1A, KCNK4, ZIC2, KCNJ2-AS1, SERTM2, ODAPH, ANXA9, DGKE, PTPN6, LEP, BDKRB2, KRT74, WEE2, OOEP, LMX1A, TSHR, TM4SF20, DPPA3, GPR22, TAT, CALR3, ASPG, CHRNA2, ENPP2,
SATB2, SPATA22, FHIP1A, NEUROD1, KCNH5, ADIG, SLFN14, OPRM1, PPBP, CDH10, VIPR2, CAGE1, ADAMDEC1, COL1A1, RTL1, NEUROG1, USP43, ASZ1, VSX2, STUM, MS4A4A, LOC284276, SLC2A7, RCVRN, KLK10,
UMODL1-AS1, IL21R, IL25, GPR148, KRT34, MYOZ1, EYA4, FAM135B, RBFOX3, SPATA45, HOOK1, INE1, SIT1, COL4A3, OCSTAMP, IZUMO2, MTUS2, CDX4, C6, TNNI3, RASGRF2, BSPRY, GUCY1B2, ZFR2, CR2,
WNT10A, NXPH1, SLITRK1, C7orf33, SLC51B, ADAMTS8, LOC440704, TREML4, GNGT1, ACSM1, MUCL3, IL10, SIGLEC17P, IL5RA, KLHL14, PER3P1, IL33R, KRTAP4-5, BSX, MST1L, MPIG6B, CROCCP3, TRIM9, ESRRB, KCNJ8,
LCK, ABCA10, KRTAP21-2, OCLM, GPR34, RASGRP1, ABCA17P, TMOD1, SIGLECL1, GKN1, ADCY2, RBM12B-AS1, HS3ST2, ZNF674, JAKMIP2, CCDC87, TGM6, DNAI2, NR2E1, WT1, EBF1, PARD3B, ATCAY, DNAI1, S1PR5,
APOD, SLC22A15, SRGAP3, TAGAP, USH1C, CLDN8, DACT1, KLHL41, PIP5K1P1, CDC42BPG, SOX17, MSLN, POTEB, CDKN2B, GPR174, CLEC2A, LUZP2, OR8A1, GPR65, MACROH2A2, TAC3, CEND1, PLA2G12B, GPX6, FLJ32224,
PSG1, ERBB4, SH3TC2, ZC3H11D, PAQR9, POU2F3, MIGA1, EVA1B, MCOLN3, ADGRB3, CLC, GYPE, IFI44L, NEURL3, GALNT17, MYOM1, ASPN, PDZRN4, HUNK, OR2T27, GRM5, DGKG, WNT5B, VSTM1, OR10G3,
VAT1L, CKMT1A, FCRL2, KLK6, TSG1, RSAD2, GFI1, GRIK4, SSUH2, LOC100289255, DSG1, HES7, LOC729020, MX1, HPCAL4, SIX6, TRPC4, FCRLA, FAM131B, ENTREP2, GP6, APBA2, OR2A20P, MAGEA11, TNFSF9,
IL1RAPL2, NELL2, DRGX, GDA, GALNT18, CRLF3, CMPK2, RTP1, TPPP2, ATXN8OS, ATP6V1D, PTH2R, E2F5, OXGR1, PTCHD4, LOC79015, LRRC19, MMP27, DOCK2, LOC100131060, TBC1D28, ADGRG5, LRRC43, TEX19, ZSCAN4,
G0S2, GZMK, CYP1B1, GNLY, KCNB1, LTF, KRTAP4-1, KREMEN2, SLC2A4, CA1, OR2Y1, JAKMIP1, KCNA4, ARMH1, LOC100132891, LOC646851, FLRT3, LOC100128164, TBR1, LOC644100, PSD2, GLRA4, FREM1, SCGB1D4, TVP23A,
DUSP10, AGT, ASCL3, FSHR, ADAMTS5, FSCB, LNPK, HMOX1, NLRC4, TLR2, VIPR1, MS4A6A, ASB11, IL17A, FGF23, TMEM92, DAO, RTN4R, SELENOP, LRRC31, C11orf96, NR1I2, LOC440900, LHCGR, LOC100130894,
IL2RA, CACNG7, IFIT1, B4GALNT3, UCA1, KCNJ11, TMEM89, MROH2B, EGR2, CDH18, MIA2, LOC285629, LOC100132111, FHOD3, LONRF2, TNNT1, BRI3, B4GALNT1, MYPN, PTPRH, ENHO, CA8, SNTG2, CHRM2, SH3GL3,
SPATA12, ETNPPL, LOC100134368, LAMB4, PREB, CDA, HAL, UNC5D, CPB1, SLC35F1, ERLIN2, LCN15, ELOA3P, MCCD1, FAM9B, CCNA1, SLC44A3, IFI6, LINC02870, CLXN, BTRC, C1QL4, ISL2, RAB6B, ADGRV1,
EYA2, PNLIPRP1, MYOT, GARIN1B, ATP10A, CYP4A11, KIF5C, GAPT, GABPB1-IT1, IFITM1, LINC00520, OLIG1, IZUMO4, CCDC136, TENT5C, BCAS1, ADH4, IL21, ART3, SEMA3G, PGM2L1, RAMP2, KLK11, FLJ44635, RTP4,
TRIM43, PLPPR1, LRTM1, MYBPC2, SCN4B, CFTR, DEFB119, NIPAL4, EPSTI1, HMGCS2, DMP1, TTC22, CCL23, KCNG2, TFAP2A, RAB3IL1, SPPL2C, MYH6, LAMA1, PLCZ1, KRTAP4-12, LOC220906, BAAT, MYF6, SLC52A3,
ACSL6, CDC42SE2, PLA2G10, IL31RA, GJA3, OR7A17, LOC284648, GAL3ST4, WIF1, LOC728613, SGSM1, RDM1, NATD1, RAB9B, TMC1, LINGO1, CFAP92, ANKRD55, USP29, RHOV, LILRB4, ZDHHC19, ARHGAP20, EPB41, COX8C,
ZPBP, C6orf15, TRIL, SLC7A11, TMEM192, GJA4, PIP, PLA2G1B, LY6H, LOC100192426, PANX1, SLC35B2, GNMT, ST8SIA2, QPRT, ABLIM2, ATP2A3, SYPL2, ADAMTS20, BCAM, FCGR2C, C1QC, CRB3, PROX1, WDR64
